Organism: Rattus norvegicus
Source: Enrichr library DrugMatrix
Set type: genes differentially expressed in rat or human cells and tissues after a compound
Resource: https://ntp.niehs.nih.gov/drugmatrix/

Up-regulated or higher (293):
Luc7l2, Ldaf1, Ptpn11, Ppfibp1, Gstp1, Atp5mf, Usp2, Nipsnap1, Hspa8, Kmt2b, Chmp5, Ifrd1, Herpud1, Acacb, Uqcrc2, Mavs, Mybpc3, Tgoln2, Bri3, Rps6, Tob2, Clcc1, Tsc22d1, Slc29a1, Furin,
Lmod2, Zfp638, LOC120101643, Sorbs1, Fh, Ap2m1, Gfpt2, Hspb6, Chchd3, Psma5, Mrfap1, Mtus1, Adamts1, Uqcrh, Mgst1, Wbp2, Tceal9, Plaat3, Cd63, Aldh6a1, Cryab, Plat, Ephx2, Nol3, Cox8b,
Hspb8, Dapk1, Nqo1, Lrg1, Gclc, Ube2b, Suclg1, Sat2, Retsat, Sparcl1, Ndufs2, Pck1, Pmpca, Slc38a2, Bckdhb, Ypel3, Psmb4, Pln, Ivns1abp, Junb, Pnpla2, Rsl1d1, Lrpprc, HIAT1, Decr1,
Fam162a, Gpc1, Acat1, Sgcb, Glod5, Trim63, Pccb, Bfar, Cyp4b1, Igfbp3, Hmox1, Nfe2l2, Ndufa10l1, Depp1, Hspb7, Prodh1, Snrpel1, Wbp1l, Npm1, Cpt2, Prdx1, Coq3, Son, Tpt1, Rb1,
Hdac5, Cpt1b, Lypla1, Enc1, Selenop, Dlat, Adprhl1, H1f0, Ivd, Cpeb4, Ddit4l, Plpbp, Cep85, Dsp, Rab11fip5, Phlda1, Pts, Mmp14, Ttc7b, Fos, Smarcc1, Psmd12, Rere, Gbe1, Per1,
Rpl32, Nr1d2, Slc6a8, Pdk2, Gpihbp1, Ugp2, Creg1, Dlc1, Nnt, Chkb, Atp5f1c, Pcca, Nexn, Tcp1, Afg3l2, Snx33, Nudt7, Sptbn1, Osgin1, Crat, Lyz2, Atf3, Use1, Akap17a, Amfr,
Jun, Penk, Ndufb7, Zfp36, Kcna2, Pdk1, Srxn1, Acox1, Psmd11, Slc4a1ap, Ybx1, Tpm1, Pnrc1, Atp5f1a, Acyp1, Cyp2e1, Nop53, Id1, RGD1564906, Nedd4, Sec31a, Ddc, Cebpd, Ppp1cb, Ndrg1,
Fkbp5, Zfp36l2, Ankmy2, Lsm14a, Bzw2, Fmc1, Acadm, Ifngr1, Hectd1, Alas1, Rps17, Plcg1, Hprt1, Zfand6, Mtss1, Ppargc1a, Fth1, Hnrnpm, Mif, Rps3a, Jade1, Snx2, Rufy1, Acss2, Wdr45,
Lgals3, Adora3, Sult1a1, Slco2b1, Emc3, Rps8, Sdcbp, Hrg, Sesn1, Slc16a1, Mtarc2, Ccng1, Clic5, LOC690109, Sik1, Bag3, Eif4ebp1, Srsf5, Lamp1, Tcp11l2, Psma6, Ltap1, Clpx, Slc3a2, Pdp1,
Rbbp7, Etfb, Txnip, Trappc13, Vps25, Ldhb, Egr1, Calcoco1, Sdhb, Mfn1, Txn1, Coq10a, Gabarap, Sod1, Prps1, Aifm1, Klc1, Abcc1, Cops2, Klf4, Dram2, Ptp4a3, Psmd2, Pdlim3, Obscn,
Ndufs6, Gmpr, Cd36, Txlnb, C1qc, Acadvl, Pbld1, Csnk1d, Vdac2, Hmgn3, Retreg1, Fam111a, Tsc22d3, Pde4dip, Hadhb, Spcs3, Glul, Ppp1r3c, Abra, Irf2bpl, Fyttd1, Rnase4, Eif5, Nptxr, Bola1,
Pdk4, Csrp3, Klf15, Rpl23, Gclm, Myh11, Vegfa, Cops4, Cpd, Eif3h, Bud31, Fabp4, Hao2, Mccc1, Btg2, Tacr1, C17h6orf62-ps1, Plin3

Down-regulated or lower (307):
Cdc5l, Rps10, Bckdk, G0s2, Pabir1, Prkar2a, Dock9, Rhoa, Wls, Rcn3, Tppp3, Tmem126a, Cidea, Palm2akap2, Dhrs11, Pacsin2, Mfge8, Rpl10a, Egln3, Tnni3k, Hk1, Pgk1, Ldha, Ybx3, Rtl8a,
Pdlim1, Kiaa1191, Selenow, Pmp22, Sec11a, Prph, Itm2c, Ccnd2, Pgam1, Coa5, Mef2a, Mtch2, Napa, Canx, Akt1, Lynx1, Fbln5, Tubb4b, Nudt4, Pla2g5, Nap1l4, Col4a5, Cox7a2l, Atp5mc2, Ndufb5,
Uqcc2, Cfl1, Cfap20, Lage3, Ssr2, Bsg, Mrpl17, P4hb, C1qbp, Sar1b, Mfap5, Iqsec2, Mrpl9, Hmga2, Nrep, Snrnp27, Micos10, Pgap6, C20h6orf136, Akr1a1, Rtn2, Agrn, Cox10, Dynll1, Ptgr2,
Bmal1, Ccdc80, Lamtor2, Tgm2, Samm50, Rpl12, Pdia3, Ndufaf3, Rnpep, Tmem147, Atp5mc3, Ndufa3, Stx17, Habp4, Sod2, Cd74, Htra3, Rbpms, Mrps12, Ap1s2, Oxa1l, Calm2, Lgals3bp, Mrpl16, Sln,
Acta1, Dyrk2, Id3, Ptgis, Rack1, Ak3, Akr1b1, Cuta, Cavin1, Idh3a, Col6a3, Cisd1, Ndufs7, Hhatl, Mlip, Dot1l, Fbxw5, Ciao2b, Rnf114, Rpl10, Nme2, Arid2, Fbxo9, Ahdc1, Atp5mc1,
Baiap2, C18h18orf32, Rpsa, Rps15, Col5a1, Cycs, Arl6ip5, Mmp15, Timp2, Adgre5, Tagln2, Rock2, Smad5, Ldb3, Doc2g, Cdipt, Selenof, Col14a1, Akt2, Ehd2, Mfn2, Qki, Mrps24, Col2a1, Ckm,
Myadm, S100a4, Plpp3, Park7, Tsc22d4, Efnb3, Tle5, Ndufb8, Abi3bp, Usp5, Tns1, Sert1, Anxa1, Acsl1, Slc48a1, Acaa2, Map2k1, Ppp2ca, Pfdn1, Podxl, Casq1, Spink8, Bola3, Tmem134, Nfib,
Ppa1, Rarres2, Tpm4, Pip5k1c, Jtb, Pcolce, Atp1b1, Rps11, Rnf10, Mrpl28, Tmem38a, Serbp1, Cdc42, Dennd5a, Psme1, Gnb1, Ctbp1, Htra1, Cavin3, Sh3bgr, Psmb7, Ccdc141, Hadh, Mbd3, Ppif,
Actn2, Ppp1r14c, Hspb3, Laptm4b, Maged2, Raly, Loxl1, Stmn1, Apln, Btbd1, S100a16, Cav1, Copb2, Tuba1b, Mpnd, Gask1b, Pole4, Col5a3, Ndufb10, Zeb1, Hacd1, Gadd45a, Atp5f1d, Pkig, Sub1,
Slc25a3, Tmem14c, Immt, Clu, Timm21, Babam2, Ppp1r18, Eef1b2, Lgals1, Hcfc1r1, Hspe1, Rpl6, Inpp5a, Hrc, Rhoc, Myl3, Ltbp4, Alas2, Arf5, Hspa5, Igfbp5, Marcks, Pmm2, Mpc1, Uhrf2,
Mrps7, Kank1, Rab3a, Rgs5, Itgb1bp2, Pofut2, Adam15, Col4a1, Wdr1, Dhrs7c, Tspan3, Zbtb7a, Pdlim4, Guk1, Grn, Snw1, Smap2, Vegfb, Eef2, Cxxc5, Mgp, Vim, Plpp7, Casq2, Ppp2r1b,
Pcsk6, Rcan2, Anxa2, Acads, Ucp2, Psmd3, Cbx6, Eln, Tfrc, Ldhal1, Postn, Calm3, Pkdcc, Hopx, Ehd4, Csde1, Inha, Phb2, Fhl2, Popdc2, Apoo, Tnfrsf12a, Tpm2, Psma4, Fitm1,
RT1-Da, Sparc, Ndufaf8, Mims1, Tmem50b, Rpl39, Mrps16

Gene set: Flavoxate-1255 mg/kg in CMC-Rat-Heart-5d
